Organism: Homo sapiens
Source: Harmonizome dataset NIBR DRUG-seq U2OS MoA Box Gene Expression Profiles
Set type: drug perturbation
Association: gene-drug perturbation associations by differential expression of gene following drug perturbation
Measurement: gene expression by RNA-seq

Increased expression (7):
- RPS18 (ribosomal protein S18)
- RPS14 (ribosomal protein S14)
- SPCS1 (signal peptidase complex subunit 1)
- VAPA (VAMP associated protein A)
- RPS16 (ribosomal protein S16)
- C6orf58 (chromosome 6 open reading frame 58)
- MYL2 (myosin light chain 2)

Decreased expression (2):
- CRADD (CARD and death domain containing adaptor protein)
- CD276 (CD276 molecule)

Set: AD-72-MJ27_0.01uM
Dose=0.01uM, Thalidomide, Angiogenesis Inhibitors;TNF-alpha Production Inhibitors;DDB1-CRBN modulator targeting TNF, CRBN (Novartis, 5426)
Link: https://pubchem.ncbi.nlm.nih.gov/compound/5426
